ZNF41
Homo sapiens, CM4AI KOLF21J CRISPRi Gene Perturbation Atlas, Harmonizome

Up-regulated genes (214):
H4C12 SCG2 CAPN8 ACER1 HELT DROSHA MS4A13 ERVV-1 CSRP3 IQCJ GBP3 ZNF367 SFN GATA4 P2RY13 ZNF737 MMP24 CIB2 LTK TTC16 SMIM32 RNASE11 PRR15L CDKN2A LY96
DSCC1 PRSS21 GPR6 C2orf66 CHRND UTS2 VWA5B1 NKAPD1 SLC10A6 VHLL SLC35G5 SLC32A1 ACKR5 ISLR2 PASD1 EDN2 SYTL3 TM4SF20 FBXL8 PI15 H2BC1 CRTAM GLOD5 GALP ZBTB49
CA5A ETV3L CNTN3 SPINK1 PC SCARA5 PCDHB1 TBC1D22A TXNDC8 CLEC7A EFNA5 CIMIP3 NMUR1 CDKL3 SRARP FAM50A ELAVL4 HTR1A VSIR P2RX7 DMBX1 MRPL53 DUXB OR10A3 SLX1B
FAM222A MIP DNASE1L2 GPR61 SLC38A3 GDF9 COL20A1 ALB PRR29 PTGDR GUCY2F IFI6 PDCD1LG2 NEURL3 CCNL2 SMIM23 AJM1 AKR7L MSR1 CES4A PNOC VWA7 OR10G3 DDX31 TRAF3IP3
SPAG8 LAPTM5 GPT PKD2L1 FAM81B ADIRF FBXL20 SPINK13 UGT2B4 ADRA1B DLL4 WFDC1 ZNF841 PCP4L1 PSAPL1 TEX10 HAVCR1 GCNT3 GSTM5 H2BC3 TDRD9 HPCAL4 SAMD11 NGB POU3F2
SYNGR4 ADGRA1 AGO1 FFAR4 DDX53 IL12A SPDYC KCNE4 SCIMP RHCE PRR16 ZNF703 GHRHR TPPP LOC107986837 CFP TAS2R13 FBXW4 HNF1B CC2D2B CAMK2B PROC ADAMTSL5 TCHH SERPINB5
MAJIN SMIM45 CLDN2 BPIFB4 ABHD17B ZNF662 FOXD1 LTB SLC7A9 P2RY6 FAM237A HES7 RAB25 SCD BEST3 DYNLT4 SKOR2 MUC5B HAO2 TRIM50 SCRT2 MCM6 SFSWAP SLC7A4 KLRK1
DSG1 GNG5B ZNF431 DDX47 PLA2G2A TMEM132C TRIM29 AVPI1 MS4A18 FANCF PNPLA1 NKX2-6 ZC3H12D ZPBP GOLGA6L1 NR2F2 MTHFSD BAIAP2L2 PCDHGA5 IFITM5 CEP15 VCX3B ZNF596 MDK UBE2E3
PLCH2 CCL27 CD274 ATP5MGL CA1 ZBTB34 RPE65 SYNC PRDM9 ARAP2 NFE2 ETV2 THEMIS LINGO2
